# NR3C1 KO MOUSE GSE23724 CREEDSID GENE 3014 DOWN

Organism: Mus musculus (genes given as human orthologs)
Source: ChEA3 benchmark signatures
Content: genes that go down after a single transcription factor is knocked out, knocked down or overexpressed (GEO study)

Genes (238):
ACP7, ACTN2, ACTN3, ADAMTSL4, ADGRD1, ADH1A, ALAS2, ALDH1A1, ALOX12B, ALOXE3, ANG, ANXA11, ARHGEF37, ASB11, ASNS, ATP6V1C2, BLMH, BMP2, CACNA1S, CACNG1, CALCA, CAPN9, CASQ1, CASQ2, CBLN2,
CCKAR, CD163, CDSN, CELA1, CGREF1, CHGA, CHST1, CIDEA, CIZ1, CKMT2, CLU, CMKLR2, COL5A3, COL7A1, CPA4, CSF2RB, CSF2RBP1, CTNNBIP1, CYP26B1, CYP2S1, DANCR, DAPL1, DEFB1, DEXI, DHRS7C,
DMPK, DNM3OS, DUSP5, ECM1, EFEMP1, EFHD1, ELOVL7, ENTPD4, FAM25C, FAM3B, FKBP5, FLG, FMO1, FMO2, FNDC9, FXYD5, G0S2, GADL1, GCNT1, GCSAM, GFI1, GFPT2, GGCT, GJB2, GJB4,
GJB6, GNAZ, GPAT3, GPLD1, GPR65, GPSM1, GRAMD1C, GRAP, GSDMA, GSDMC, GSTO1, HDC, HIF3A, HOPX, HSBP1L1, HSPB3, IFITM1, IFRD1, IGFBP6, IL18, IL1A, IL22RA2, IL31RA, IL36A, ITGB3,
ITPRIPL2, IVL, JDP2, KCNE3, KCNE5, KCNJ12, KPRP, KRT12, KRT13, KRT18, KRT6B, KRT7, KRT78, KRT8, LCE1B, LCE1C, LCE1D, LCE1F, LCP2, LNX1, LRG1, LRRN4CL, LYVE1, MAL2, MAP2,
MEG3, MFAP5, MGP, MIAT, MIR17HG, MLF1, MYBPC2, MYH1, MYH8, MYL3, MYL7, MYLK4, MYMK, MYOM1, MYOM3, MYOZ1, NCCRP1, NENF, NFE2, NKPD1, NLRP10, NMB, NR3C1, NT5DC2, NUAK2,
OTOP3, P4HA2, PABPC1, PADI2, PAMR1, PBXIP1, PDK4, PER1, PGAM2, PGM2, PHYHIPL, PI16, PKDCC, PLA2G4D, PLA2G5, PLIN4, PLK3, PPARA, PPFIA3, PTGS1, PYGM, RASSF5, RBM15, RBP2, RDH13,
RETREG1, RNF128, RNF208, RPTN, RTL3, SACK1G, SDCBP2, SDR42E1, SEC14L5, SELENOM, SERPINA12, SERPINB7, SIX1, SLC10A6, SLC27A4, SLC34A2, SLC35D3, SLC6A19, SLC6A4, SLC7A5, SLC7A8, SLCO2B1, SLN, SMPX, SMTNL1,
SNHG7, SNORD47, SNTA1, SOCS2, SPINK5, SPRR1B, SPRR2D, STBD1, SULT1A1, SYBU, SYNPO2L, TAC1, TCF23, TENT5B, TEX264, TGM2, TIMP4, TMEM117, TMEM229B, TMEM40, TMIGD1, TMOD1, TMPRSS11F, TMPRSS13, TNNC1,
TNNT1, TNNT3, TNXB, TREX2, TUBA4A, URAHP, USP2, VASN, VAT1, VWF, WNT2, XDH, ZBTB16
